# HAVCR2

Organism: Homo sapiens
Source: Enrichr library LINCS L1000 CRISPR KO Consensus Sigs
Set type: genes differentially expressed after knockdown, knockout, mutation or overexpression of the named gene
Resource: https://maayanlab.cloud/sigcom-lincs/#/Download

Up-regulated or higher (243):
RCN2, CA14, COX7B, IFITM2, GINS2, WWTR1, S100A9, IDI1, PTTG1, COMMD10, ENO2, CDC20, SLC16A1, TIMM8B, MYNN, CD59, MAGT1, MEF2C, SPARC, EVI2A, NPR3, ARMCX2, RNASE1, RRM1, PRR5L,
FXYD6, B4GAT1, RNASEH2A, GEMIN2, ARPC3, LSM2, MLF1, S100A8, EFNB2, CRNKL1, EIF1AY, ARPC5, GCA, HOPX, ENC1, SLC5A6, LYZ, NUDT21, AIDA, DNTT, SNRPG, CEP55, DLGAP5, TMEM38B, CLEC2B,
RPS5, SCG2, MRS2, S100A7, DOK5, HSDL2, ADH5, CGRRF1, CCNG1, TRMT2B, PTX3, AUTS2, COG7, CDC42, ESD, DPYSL2, FZD1, NETO2, C1QBP, DCK, AMD1, PDLIM1, TXNDC9, PEX2, RPA3,
ATP6V1D, SLC25A14, CRABP2, NDUFB6, TYRP1, WASHC4, F2R, COQ2, B3GNT2, PSMD10, TMEM14A, TMEM123, CCNA2, DLK1, ABHD10, HIGD1A, PPP2R3C, BMP4, PAK1IP1, CLEC4A, DEK, ACTL6A, SDHD, CDKN3, COMMD8,
GUCY1B1, NIP7, GASK1B, BCL11A, SEC23A, GLO1, MEIS1, SPON1, UBE2E1, LRRC17, RPL26L1, CAPZA2, TCEAL1, NR1D2, EIF4E, SDC2, DDX3Y, SRSF3, LYRM4, ATP5F1C, CCNE2, SPIN1, SLC25A24, OLFML3, MDFIC,
SKP1, HTRA1, RAB25, PEG3, PSIP1, PIGC, ELAVL1, TCF21, RGS4, IFT46, COPS4, SUMO3, PI3, IMPA2, POLB, CD300A, NDUFAB1, LST1, RBM3, IFITM1, RNASE6, SNRPD1, EXOC5, MCUB, TPM4,
GPX1, IFITM3, ARL3, CDK1, FRZB, RMI1, SCML1, LY86, THBS1, AK4, MSMO1, VBP1, ASNSD1, UBE2C, ATP5MG, GTPBP8, RDX, FST, SRSF1, HPF1, ITGA4, CXCL14, FAR2, CD52, THOC7,
CPVL, TEX10, CTNNAL1, HAT1, LOX, MAT2B, FAM162A, MARCKS, TRMT5, GNG10, CASP1, NUSAP1, KLK8, ARMCX1, GDI2, NREP, GINS1, TMEM106C, PIMREG, ME2, TGFBR2, PCLAF, RNF144A, POLE2, LRIG1,
CD200, SLIRP, UBL5, BIRC5, ITGAE, DHCR7, SERPINF1, KDM5D, ATRAID, FABP5, ESR1, RAB23, THAP12, TMEM14B, SIVA1, MEIS2, CETN2, CDS1, CKS2, NCK1, MRPL48, MAD2L1, GAS1, CD48, NUP37,
SLC2A3, TSPAN6, XPO1, HMGB2, SSBP2, CTNNB1, RPP40, CDCA4, FABP7, TAF9B, SRPX2, LITAF, PDSS1, SPINK5, SEPHS1, COL1A2, UBE2N, KCTD20

Down-regulated or lower (244):
ABCC1, ABCC3, ABHD4, ACADVL, ACTN4, ADCY1, ADRM1, AGR2, AGRN, AIM2, AKAP9, AKR1C1, ALDH8A1, ALOX5, AMIGO2, AP3D1, APOD, APOL1, ASNS, ASS1, AXL, AZU1, BIK, BIRC3, BRD4,
BSG, BTG1, BTG2, C3, C4BPA, CA2, CADM1, CCL19, CCND3, CD38, CD40, CD70, CDC34, CDIPT, CDKN1A, CEBPB, CFB, CHAC1, CHD4, CHPF2, CHST2, CLDN1, COCH, COMT, CRISP3,
CRP, CTH, CTSA, CTSL, CUX1, CX3CL1, CXCL10, CXCL13, CXCL9, CYBA, CYP3A5, DMTF1, DNAJA3, DNAJB2, DNAJC12, DST, DUSP5, EEF1A2, EFNA1, EIF5B, ELANE, ENTPD4, EPHA2, F5, FADS3,
FAM13A, FDXR, FEZ1, FGB, FGG, FKBP11, FN1, FNDC3B, FUCA1, G0S2, GABARAPL1, GADD45A, GAREM1, GBP2, GOLGA8A, GPR137B, GPR87, GRINA, HGD, HGF, HIP1R, HMOX1, HSPA1A, HSPB8, IGF1R,
IGF2R, IGSF3, IL32, IL6, INHBE, INPP1, INPP4B, ITGA3, ITGB4, JCHAIN, JUNB, KCNJ16, KRT14, KRT17, KRT7, KYNU, LAMA5, LAMB3, LAMC2, LEF1, LRP10, LRP4, LTBP3, LY6E, LY75,
MACO1, MAGEA1, MAGEA12, MAGEA3, MAGEA4, MAGEA6, MAPKAPK2, MBNL2, MET, MFAP3L, MGLL, MGRN1, MICAL2, MICALL2, MITF, MMP7, MT1E, MT1F, MT1G, MT1H, MT1HL1, MT1M, MT1X, MTUS1, MUC5B,
MVP, MXD4, MXI1, MYC, MYO10, MYRF, NBPF10, NCOR2, NDUFV1, NFE2L1, NIT1, NT5E, OFD1, OS9, PAEP, PARP12, PDE10A, PFKFB3, PGGHG, PIEZO1, PLAAT3, PLOD3, PLPP2, PLXNB2, PLXND1,
POLD4, POU2AF1, PPOX, PRAME, PRKCA, PRKCSH, PSCA, PTGS2, RABEP2, RAP1GAP2, RBM34, RELB, RRAD, RXYLT1, SDC4, SEC14L1, SEC24C, SEL1L3, SERPINA1, SERPINB5, SF3B2, SGK1, SIK1, SIL1, SLC20A1,
SLC2A1, SLC2A6, SLC30A1, SLC35D1, SLC38A1, SLC75A1, SMAD3, SMC1A, SOX9, SPATA20, SPRED2, STC2, STEAP3, STX4, STXBP2, TAP1, TGFBI, TGM2, TIMP1, TIPARP, TM4SF4, TNFAIP2, TNFRSF10B, TNFRSF17, TNIP1,
TPD52L1, TPP1, TRIB1, TRIO, TXLNA, TXNRD1, UBA1, UBR4, UCP2, UGT2B28, UGT2B4, UTP3, VAMP1, WDR13, WDR45, XPO7, ZGPAT, ZNF281, ZYX
